Organism: Homo sapiens
Source: PTMsigDB
Category: sites that change under a drug in P100 assays

Proteins with sites that go up (48):
- SH2D3A (SH2 domain containing 3A): S145 up
- SRRM1 (serine and arginine repetitive matrix 1): S450 up
- AJM1 (apical junction component 1 homolog): S109 up
- SCAF11 (SR-related CTD associated factor 11): S796 up
- CDC42EP2 (CDC42 effector protein 2): S109 up
- LMNA (lamin A/C): S404 up
- ACIN1 (apoptotic chromatin condensation inducer 1): S838 up
- PPP1R12A (protein phosphatase 1 regulatory subunit 12A): S507 up
- PHACTR2 (phosphatase and actin regulator 2): S560 up
- TRA2A (transformer 2 alpha homolog): T202 up
- PFKFB2 (6-phosphofructo-2-kinase/fructose-2,6-biphosphatase 2): S466 up
- NUCLEOLIN (nucleolin multifunctional protein): S67 up
- TAB2 (TGF-beta activated kinase 1 (MAP3K7) binding protein 2): S450 up
- TCOF1 (treacle ribosome biogenesis factor 1): S906 up
- ARHGEF12 (Rho guanine nucleotide exchange factor 12): T736 up
- CARHSP1 (calcium regulated heat stable protein 1): S30 up
- NCOA3 (nuclear receptor coactivator 3): S857 up
- RALGPS2 (Ral GEF with PH domain and SH3 binding motif 2): S315 up
- KAT7 (lysine acetyltransferase 7): T88 up
- KLC2 (kinesin light chain 2): S610 up
- FAM76B (family with sequence similarity 76 member B): S193 up
- LARP1 (La ribonucleoprotein 1, translational regulator): S774 up
- FGD1 (FYVE, RhoGEF and PH domain containing 1): S82 up
- ATRX (ATRX chromatin remodeler): S316 up
- MIDEAS (mitotic deacetylase associated SANT domain protein): S923 up
- DOCK7 (dedicator of cytokinesis 7): S1421 up
- CLASP1 (cytoplasmic linker associated protein 1): S676 up
- NSD2 (nuclear receptor binding SET domain protein 2): T544 up
- CENPC (centromere protein C): T130 up
- GABARAPL2 (GABA type A receptor associated protein like 2): S10 up
- NUMA1 (nuclear mitotic apparatus protein 1): S1225 up
- SIPA1L3 (signal induced proliferation associated 1 like 3): T1542 up
- SETX (senataxin): S1366 up
- CDC42BPB (CDC42 binding protein kinase beta): S1690 up
- TLE1 (TLE family member 1, transcriptional corepressor): S286 up
- ZNF462 (zinc finger protein 462): T1008 up
- WDR62 (WD repeat domain 62): S1123 up
- CCNYL1 (cyclin Y like 1): S344 up
- SEPTIN7 (septin 7): T332 up
- P57059: T473 up
- C8orf33 (chromosome 8 open reading frame 33): T19 up
- SH3GL1 (SH3 domain containing GRB2 like 1, endophilin A2): S288 up
- DKC1 (dyskerin pseudouridine synthase 1): S494 up
- SALL2 (spalt like transcription factor 2): S684 up
- BIN1 (bridging integrator 1): S331 up
- KALRN (kalirin RhoGEF kinase): S1773 up
- TRIO (trio Rho guanine nucleotide exchange factor): S1779 up
- FBL (fibrillarin rRNA 2'-O-methyltransferase): S124 up

Proteins with sites that go down (32):
- U2AF2 (U2 small nuclear RNA auxiliary factor 2): S2 down
- ZNF185 (zinc finger protein 185 with LIM domain): S465 down
- PPP1R35 (protein phosphatase 1 regulatory subunit 35): S52 down
- NAP1L4 (nucleosome assembly protein 1 like 4): S5 down
- TOP2B (DNA topoisomerase II beta): S1581 down
- NCOA5 (nuclear receptor coactivator 5): S126 down
- TNS4 (tensin 4): S253 down
- EIF4ENIF1 (eukaryotic translation initiation factor 4E nuclear import factor 1): S670 down
- SRGAP2 (SLIT-ROBO Rho GTPase activating protein 2): S916 down
- SSH3 (slingshot protein phosphatase 3): S9 down
- RAPH1 (Ras association (RalGDS/AF-6) and pleckstrin homology domains 1): S1154 down
- NPM1 (nucleophosmin 1): S70 down
- MSL2 (MSL complex subunit 2): S345 down
- TOR1AIP1 (torsin 1A interacting protein 1): S215 down
- MYBBP1A (MYB binding protein 1a): S1163 down
- SRRM2 (serine/arginine repetitive matrix 2): S1320 down
- BRIP1 (BRCA1 interacting DNA helicase 1): S206 down
- HSP90AB1 (heat shock protein 90 alpha family class B member 1): S255 down
- MAP3K2 (mitogen-activated protein kinase kinase kinase 2): S153 down
- BUB1B (BUB1 mitotic checkpoint serine/threonine kinase B): S670 down
- RAP1GAP (RAP1 GTPase activating protein): S484 down
- CNOT12 (CCR4-NOT transcription complex subunit 12): S1024 down; S498 down
- DNTTIP2 (deoxynucleotidyltransferase terminal interacting protein 2): T61 down
- NFATC2 (nuclear factor of activated T cells 2): S148 down
- PRPSAP1 (phosphoribosyl pyrophosphate synthetase associated protein 1): S215 down
- SMG7 (SMG7 nonsense mediated mRNA decay factor): S781 down
- PLEC (plectin): S4642 down
- UBR4 (ubiquitin protein ligase E3 component n-recognin 4): S625 down
- DYNC1I2 (dynein cytoplasmic 1 intermediate chain 2): S81 down
- ABCF1 (ATP binding cassette subfamily F member 1): S166 down
- RBM23 (RNA binding motif protein 23): S142 down
- KDM5A (lysine demethylase 5A): S204 down

Signature: GINKGETIN
